Organism: Homo sapiens
Source: Harmonizome dataset Carcinogenome Chemical Perturbation Carcinogenicity Signatures
Set type: small molecule perturbation
Association: gene-small molecule perturbation associations by differential expression of gene following small molecule perturbation
Measurement: gene expression by L1000 assay

Increased expression (17):
- MAMLD1 (mastermind like domain containing 1)
- SMIM40 (small integral membrane protein 40)
- CASP2 (caspase 2)
- TLCD3A (TLC domain containing 3A)
- EPN2 (epsin 2)
- FPGS (folylpolyglutamate synthase)
- NUTF2 (nuclear transport factor 2)
- SNRPC (small nuclear ribonucleoprotein polypeptide C)
- NFATC3 (nuclear factor of activated T cells 3)
- CEPT1 (choline/ethanolamine phosphotransferase 1)
- GRB14 (growth factor receptor bound protein 14)
- PRR3 (proline rich 3)
- PROS1 (protein S)
- ELAC2 (elaC ribonuclease Z 2)
- TIMP2 (TIMP metallopeptidase inhibitor 2)
- STT3A (STT3 oligosaccharyltransferase complex catalytic subunit A)
- ECI2 (enoyl-CoA delta isomerase 2)

Decreased expression (6):
ADI1, PLK2, S100A8, ISOC1, MAFF, TSPAN12

Gene set: CRCGN015_MCF10A_48H:C13
oxyquinoline 101.47 um perturbation at 48 h in MCF10A (Carcinogenome)
